Set: CPC017 MCF7 24H-sb 205384-10.0
Species: Homo sapiens
Database: Enrichr library LINCS L1000 Chem Pert
Set type: genes differentially expressed after treatment with a drug or compound
Resource: https://clue.io/

Up-regulated or higher (7):
INTS9, IL1R1, AHCYL2, GAPDH, COPS8, GMFB, PRAF2

Down-regulated or lower (11):
H4C4, EID1, CGREF1, DNTTIP2, AAK1, AP3S2, BEND5, FKBP1A, CASP6, AKR1C1, KCNJ12
